Organism: Homo sapiens
Source: Harmonizome dataset CMAP Signatures of Differentially Expressed Genes for Small Molecules
Set type: small molecule perturbation
Association: gene-small molecule associations by differential expression of gene following small molecule perturbation
Measurement: gene expression by microarray

Increased expression (99):
ABCC2, ADAM23, ADGRB2, AKAP5, ALOX5, AMT, APOC1, ARVCF, ASIC1, ASPHD1, BAGE, BCL2, BTBD8, CACNA1G, CD58, CEP135, CGA, CHST5, COL16A1, COL6A1, COQ7, CSDC2, CYP4F11, CYRIB, DHX34,
DOCK10, DTX3, EGFR, ENG, F2RL2, FAABTP, FABP3, FAM174B, FZD1, GABBR2, GATA3, GPATCH4, GRK5, GRM7, IBA57, IFIH1, IL1R1, IL1R2, ITGB7, KAZALD1, LDAH, LIME1, LLPH, LRCH1, MADCAM1,
MAPK10, MATN3, MCPH1, MLLT3, MST1, MTHFR, MTSS2, NOP16, NPIPB15, OAS2, OGDHL, P2RY6, PAWR, PBOV1, PER1, PHLDB1, PID1, PLD2, PLIN2, PML, POM121, PRDM11, PTP4A3, RNASE2, RUNX1,
RUNX1T1, SAA3P, SAYSD1, SEMA3F, SLA, SLC10A2, SLC11A1, SLC16A4, SLC44A1, SLC66A1, SPANXC, SRF, SRSF7, ST3GAL2, ST8SIA3, STAT2, SYCP2, WHRN, WSB1, ZHX3, ZMIZ2, ZNF528, ZNF710, ZZEF1

Decreased expression (100):
- SMARCD3 (SWI/SNF related BAF chromatin remodeling complex subunit D3)
- AGMAT (agmatinase (putative))
- ETS1 (ETS proto-oncogene 1, transcription factor)
- H1-0 (H1.0 linker histone)
- GAL3ST4 (galactose-3-O-sulfotransferase 4)
- NPM3 (nucleophosmin/nucleoplasmin 3)
- SLC18A2 (solute carrier family 18 member A2)
- BNC1 (basonuclin zinc finger protein 1)
- MTMR11 (myotubularin related protein 11)
- OLFML3 (olfactomedin like 3)
- CLDN8 (claudin 8)
- ZFP69B (ZFP69 zinc finger protein B)
- PARD6A (par-6 family cell polarity regulator alpha)
- SMPD2 (sphingomyelin phosphodiesterase 2)
- ANKFY1 (ankyrin repeat and FYVE domain containing 1)
- HROB (homologous recombination factor with OB-fold)
- REM1 (RRAD and GEM like GTPase 1)
- MYOZ3 (myozenin 3)
- SCN8A (sodium voltage-gated channel alpha subunit 8)
- ETAA1 (ETAA1 activator of ATR kinase)
- CHMP6 (charged multivesicular body protein 6)
- ZNF415 (zinc finger protein 415)
- RNF39 (ring finger protein 39)
- IFNA17 (interferon alpha 17)
- MPP2 (MAGUK p55 scaffold protein 2)
- RAB17 (RAB17, member RAS oncogene family)
- JHY (junctional cadherin complex regulator)
- PEX26 (peroxisomal biogenesis factor 26)
- CLCF1 (cardiotrophin like cytokine factor 1)
- H2AJ (H2A.J histone)
- TRPC5 (transient receptor potential cation channel subfamily C member 5)
- HOOK1 (hook microtubule tethering protein 1)
- MYLIP (myosin regulatory light chain interacting protein)
- NDRG4 (NDRG family member 4)
- MAPK12 (mitogen-activated protein kinase 12)
- TMEM132A (transmembrane protein 132A)
- PRSS53 (serine protease 53)
- MTERF4 (mitochondrial transcription termination factor 4)
- DPF3 (double PHD fingers 3)
- RUNX1-IT1 (RUNX1 intronic transcript 1)
- ZNF446 (zinc finger protein 446)
- HOXA4 (homeobox A4)
- MUC2 (mucin 2, oligomeric mucus/gel-forming)
- BACH2 (BACH transcriptional regulator 2)
- GPR176 (G protein-coupled receptor 176)
- HOXC5 (homeobox C5)
- CRYBA2 (crystallin beta A2)
- C22orf46P (chromosome 22 open reading frame 46, pseudogene)
- USP21 (ubiquitin specific peptidase 21)
- ACADSB (acyl-CoA dehydrogenase short/branched chain)
- GALT (galactose-1-phosphate uridylyltransferase)
- ZFP30 (ZFP30 zinc finger protein)
- ZDHHC14 (zDHHC palmitoyltransferase 14)
- TUT1 (terminal uridylyl transferase 1, U6 snRNA-specific)
- MX1 (MX dynamin like GTPase 1)
- CBX8 (chromobox 8)
- TXLNG (taxilin gamma)
- EMD (emerin)
- ALKBH4 (alkB homolog 4, lysine demethylase)
- CXCL3 (C-X-C motif chemokine ligand 3)
- ZNF702P (zinc finger protein 702, pseudogene)
- ZNF253 (zinc finger protein 253)
- UBQLN4 (ubiquilin 4)
- PLEKHG6 (pleckstrin homology and RhoGEF domain containing G6)
- TRMT9B (tRNA methyltransferase 9B (putative))
- SPTBN2 (spectrin beta, non-erythrocytic 2)
- H2BC17 (H2B clustered histone 17)
- THBS3 (thrombospondin 3)
- CORT (cortistatin)
- KLHL36 (kelch like family member 36)
- ALDH1B1 (aldehyde dehydrogenase 1 family member B1)
- CSF1R (colony stimulating factor 1 receptor)
- PKD1L1-AS1 (PKD1L1 antisense RNA 1)
- HOXA1 (homeobox A1)
- ZNF37BP (zinc finger protein 37B, pseudogene)
- PPT2 (palmitoyl-protein thioesterase 2)
- SERGEF (secretion regulating guanine nucleotide exchange factor)
- MNX1 (motor neuron and pancreas homeobox 1)
- NLRX1 (NLR family member X1)
- LOC257152
- ITPKC (inositol-trisphosphate 3-kinase C)
- PLCG2 (phospholipase C gamma 2)
- ASB7 (ankyrin repeat and SOCS box containing 7)
- GPC3 (glypican 3)
- SCG2 (secretogranin II)
- CLUHP3 (CLUH pseudogene 3)
- SEMA4D (semaphorin 4D)
- SNORA21 (small nucleolar RNA, H/ACA box 21)
- SEC14L2 (SEC14 like lipid binding 2)
- SCGB2A2 (secretoglobin family 2A member 2)
- PHEX (phosphate regulating endopeptidase X-linked)
- SLC38A12 (solute carrier family 38 member 12)
- AKR1B1 (aldo-keto reductase family 1 member B)
- DRC4 (dynein regulatory complex subunit 4)
- CNN1 (calponin 1)
- OPA3 (outer mitochondrial membrane lipid metabolism regulator OPA3)
- H2BC15 (H2B clustered histone 15)
- MON1B (MON1 vesicular trafficking associated B)
- LAX1 (lymphocyte transmembrane adaptor 1)
- TFAP4 (transcription factor AP-4)

Gene set: harmalol-5076
